Set: AE-41-GB05_1uM
Species: Homo sapiens
Database: Harmonizome dataset NIBR DRUG-seq U2OS MoA Box Gene Expression Profiles
Description: Dose=1uM, Ave5638, Known Tryptase inhibitor targeting TPSB2 (Novartis, 9801235)
Link: https://pubchem.ncbi.nlm.nih.gov/compound/9801235
Set type: drug perturbation
Association: gene-drug perturbation associations by differential expression of gene following drug perturbation
Measurement: gene expression by RNA-seq

Increased expression (2):
- SNRPD2 (small nuclear ribonucleoprotein D2 polypeptide)
- C19orf33 (chromosome 19 open reading frame 33)
